# 3hr fluoxetine hydrochloride

Organism: Rattus norvegicus
Source: Enrichr library TG GATES 2020
Set type: genes differentially expressed in rat or human cells and tissues after a compound
Resource: https://toxico.nibiohn.go.jp/english/

Genes (30):
Dcn, Zfp324, LOC100911030, Xiap, Rad23a, Ccnd1, Klf2, Oaf, Kcnk5, Hook3, Per2, Lyst, Mx2, Fbxo46, Zfp62, Sin3a, Id2, Nfia, Polg2, Igfbp6, Ifit3, Glcci1, Ggct, Mx1, Cpt1a,
Homer1, RBM12B1, Usp18, Rtn4rl1, Dcp2
